Organism: Homo sapiens
Source: Enrichr library LINCS L1000 Chem Pert
Set type: genes differentially expressed after treatment with a drug or compound
Resource: https://clue.io/

Up-regulated or higher (320):
AASS, ABAT, ABCA1, ABCF2, ACAA2, ACAP1, ACOX3, ACTG1, ADAM11, ADAM17, ADAM28, ADCYAP1, ADH5, ADIPOR1, AK2, AKIRIN2-AS1, AKR1A1, AKR1B1, ALDOB, ALX3, AMACR, AMZ2, ANKRD12, ANP32A, ANXA11,
ANXA2P1, AP2S1, APBB1, APBB2, APEH, APOE, APOO, AQP1, AQP7, AQP8, ARHGAP25, ARHGAP28, ARHGEF10, ARID5B, ARIH2, ARL4A, ARPC2, ARPP19, ASB4, ASIC2, ASMTL, ASRGL1, ATG9A, ATP11A, ATP2B1,
ATP2B2, ATP5F1D, ATP8B3, ATRAID, AZGP1P1, B3GALT1, BAHCC1, BAP1, BGN, BHLHE40, BLVRB, BMP7, BNC2, BORCS6, BUB1, C11ORF48, C14orf132, C2CD2L, C2orf68, C6orf62, CACNG4, CACNG5, CALM1, CAPG, CAPZA2,
CASKIN2, CASP10, CAV2, CBX3, CCDC106, CCDC40, CCL18, CCL19, CCL25, CCND3, CCR9, CD244, CD52, CD81, CDC40, CDC42EP4, CDH10, CDH15, CDH3, CDHR1, CDK12, CDKN1C, CELF2, CELF3, CEP135,
CEP68, CEP76, CEP83, CERS4, CFH, CGGBP1, CHMP1B, CHRNA9, CHST3, CKB, CLN3, CLN8, CLP1, CLU, CNPY2, COBL, COL10A1, COL1A1, COL4A3, COMMD8, COPZ1, COX16, CPSF6, CRCP, CREB1,
CREB3L1, CRHR1, CRHR2, CROCC, CRTC3, CRY2, CRYGB, CRYGC, CTNS, CTSB, CXCL6, CXCR3, CXCR4, CYLD, DCTD, DDB2, DDIT4, DDX18, DDX56, DEPDC5, DERA, DIRAS3, DKK3, DLGAP2, DMAC2L,
DMD, DNAI2, DNAJB4, DNTTIP2, DPM2, DPYSL3, DRAM1, DYNLT1, EDEM3, EDN1, EGF, EIF1B, EIF2S2, EIF4B, EIF5B, EIF6, ELAVL2, ELL, ENC1, ENDOU, ENSA, EP300, ERAP1, ERGIC3, ERLIN1,
ERVMER34-1, ESR1, ETV2, F11R, FAM13B, FAM149B1, FAM153A, FBLN1, FBXL12, FBXL6, FBXW10B, FCER1G, FDFT1, FGF5, FLJ42627, FOXC2, FOXF1, FOXI1, FOXL1, FOXRED2, FZD3, GATA1, GCAT, GLI2, GMPPA,
GNL3L, GOLGA1, GPC1, GPR22, GRID2, GRM1, H2BC8, HCFC2, HDAC6, HDC, HDGFL3, HEBP1, HECW1, HEMK1, HERPUD1, HFE, HIC2, HIGD1B, HINT1, HLA-DRB4, HLTF, HMX1, HNF4G, HNRNPAB, HNRNPH2,
HNRNPM, HOMER2, HOXD1, HSD17B11, HSF1, HSPA13, IKBKB, IL21R, IL4R, IPO9, IQGAP1, ITGA5, ITGA6, ITGB1, JPT2, KCND3, KCNF1, KCNK7, LAP3, LOC100170939, LOC440434, LOXL1, LRRC14, LYRM1, MAIP1,
MAP2K5, MAP3K12, MBD2, MBNL1, METTL4, MIA2, MLNR, MTHFD2, MVB12B, MYG1, MYO1F, NIPSNAP1, NOC2L, NPAT, NUP62, NUSAP1, OR2W1, OTULINL, PIGH, PKLR, PKP3, PLXNA1, PMM2, PNMA2, POU5F1P4,
PPARG, PPIL2, PRKAR1A, PRKAR1B, PSIP1, PTK2B, PUS7L, PWP1, RABL6, RAC2, RAD51C, RADX, RAP1GAP, RBMS1, RBMX, REEP5, RPAP1, SERPINA6, SH3BP5, SLC25A13, SLC35A1, SMC1A, SOX11, SPACA9, SPAG7,
STK38, STK39, STXBP1, SYK, SYNGR3, TAFAZZIN, TCERG1, TLCD3A, TMEM106C, TMEM258, TMEM59L, TOMM70, TSEN2, TSKU, UBE2C, UBQLN2, USP14, UTP14A, VWA7, XPNPEP2

Down-regulated or lower (244):
AAGAB, ABCC6, ABHD2, ACOX1, ACTA1, ACTB, ACTR5, ADAM5, ADCY1, ADD3, ADGRA2, ADGRE3, ADI1, ADRB2, AGGF1, AGRN, AHCYL2, AKTIP, ALAD, ALDH3B1, ALDH6A1, ALG8, ALOX12, ALPK3, AMD1,
AMH, ANAPC5, ANK2, ANKHD1, ANKLE2, ANKRD12, ANKRD13C-DT, ANKRD2, ANXA2P3, APAF1, APBB2, APOE, APPBP2, APRT, ARAP3, ARHGDIB, ARL1, ARL6IP4, ARMC8, ARNT, ASB1, ASB8, ASS1, ASTN1, ATN1,
ATP2A3, ATP6V1D, ATP8B4, BACH1, BBIP1, BBS10, BCAR3, BCL6, BMAL1, BMP3, BTN3A1, BUB1, C2CD2, CACNG1, CACNG2, CADM4, CALCRL, CALM1, CALY, CAPN9, CASP10, CASP2, CCL8, CD164, CD24,
CD320, CD47, CD80, CD84, CD86, CDC14B, CDC16, CDH18, CDHR5, CDK16, CDKL3, CDS2, CERS2, CES3, CGA, CHIC2, CIAPIN1, CLCNKB, CLEC5A, CLSTN3, CLTA, CNOT3, COA1, COCH, COL4A3,
COL4A6, COPS7B, CPA2, CR2, CXCL2, CYP2C9, CYP51A1, DAPK3, DAXX, DCAKD, DEGS1, DHX9, DIMT1, DNAJA2, DOT1L, DUSP3, EED, EFCAB14, EGFR, EIF3M, ELP1, ERG, ERG28, ETF1, FASTKD5,
FBRS, FGF18, FKBP1A, FLAD1, FLJ11292, FOLH1, FRAT2, FUT2, FXYD3, GABBR1, GABRA6, GABRG2, GARNL3, GAS7, GFI1B, GGA2, GINS3, GK, GNB1L, GNB3, GORASP2, GP2, GPATCH3, GPD2, GPLD1,
GPM6A, GPR161, GPX7, GRK3, GRSF1, GTF2E2, GUCY1A2, H2AC4, H2AC6, H2AC8, H2AZ2, H2BC5, H3-3B, HGF, HIF1A, HNRNPC, HOXA6, HPCAL4, IER3IP1, IFNA2, IFT81, IGHM, IKBKE, IL27RA, IQGAP1,
KCNK15, KIAA0753, KIR2DS2, KYAT3, LAMP1, LRRC41, LSR, MAGI1, MAPK13, MFSD1, MNAT1, MOG, MPP3, MRM1, MYL9, NENF, NET1, NFIB, NIBAN1, NPRL3, NR0B1, NR0B2, NR4A3, NRCAM, NRF1,
NRSN2, NRTN, NT5C, NUBP2, OGDH, OPTN, OXCT1, P2RY13, PAFAH1B1, PAFAH1B3, PAK4, PDE4DIP, PEX11A, PMS2P1, PPIA, PRUNE1, PSME2, PTPN21, RAB31, RASA1, RETREG2, RPS6KA1, RRP12, SACK1E, SLC14A2,
SOS2, ST3GAL5, STAT5B, SYNE2, TAOK2, TCFL5, TFDP1, TIMM17B, TJP1, TM4SF1, TOR1A, TRAM2, TRAPPC6A, WDR83OS, WIPF2, XK, ZC2HC1C, ZNF274, ZNF706

Set: CPC006 MCF7 24H-BRD-K94325918-10.0
